Gene set: Dissecting Micro-Scaffold Computational Genomics GSE150767 1
Species: Mus musculus
Database: Enrichr library RNAseq Automatic GEO Signatures Mouse
Study: GSE150767
Set type: genes differentially expressed between conditions of a GEO RNA-seq study

Up-regulated or higher (250):
4930507D05Rik, Abhd17c, Abl2, Acot7, Actn4, Adgrb1, Adra1b, Ankrd13b, Anp32b, Arf2, Arhgap33, Arl4d, Atf4, Atxn2l, Bach1, Baiap2, Bcar1, Bcat1, Bend3, Bmal1, Bop1, Brd2, Brd4, Bysl, C2cd4c,
Cacna1h, Casc3, Cavin1, Cbx2, Ccdc137, Ccdc86, Ccsap, Cdkn1a, Chd1, Cherp, Chrna7, Cic, Cited2, Cluh, Cnksr3, Cnn2, Cnn3, Cobl, Col23a1, Coq10b, Crmp1, Cry1, Csrnp1, Csrnp2, Ctdp1,
Ctps1, Cttnbp2nl, Ctu2, Ddx18, Ddx20, Ddx21, Ddx54, Dkc1, Dnm1, Dot1l, Dusp4, Eaf1, Ehd4, Eif1a, Eif3b, Epha2, Ercc8, Erdr1x, Erf, Ezr, Fam117b, Farsa, Fbl, Fkbp5, Fosl2,
Gadd45b, Gar1, Gatad2a, Gfod1, Glipr2, Gm15039, Gm29013, Gm9443, Gm9869, Gnaz, Gnl1, Gnl3, Gpatch4, Grwd1, Gtpbp1, Gtpbp4, Hbegf, Hdac5, Heatr1, Hecw2, Hlx, Hmga1, Hmga2, Hmox1, Iffo2,
Ifrd2, Ipo4, Ippk, Kcmf1, Kdm6b, Kif21b, Klf16, Klf5, Klhl21, Kmt2d, Kti12, Lancl3, Lmna, Lmtk3, Lrrc47, Lyar, Lypla2, Maff, Mafg, Mafk, Map1s, Map2k3, Map7d1, Mapk1ip1l, Lpcat4,
Mcl1, Megf6, Mideas, Midn, Mnt, Mob3a, Morc4, Mrto4, Mt3, Mybbp1a, Naa25, Nek6, Nfatc2, Nfkbia, Ngef, Nifk, Nmd3, Nob1, Noc2l, Myc, Nol9, Nolc1, Nop2, Nsun2, Nuak1,
Nucleolin, Otud1, Pdcd5-ps, Per2, Pfkp, Phf2, Phykpl, Pithd1, Pitpna, Pitpnb, Polr1g, Polr3d, Pou3f1, Ppan, Ppp2r2a, Pprc1, Prmt2ip, Prrc2a, Ptbp1, Ptpn9, Rapgef1, Rasgef1b, Rassf8, Raver1, Rbfox3,
Rbm19, Rbm38, Rhbdf1, Riox1, Ripor1, RP23-325D10.3, Rpl12, Rrp12, Rrp7a, Rrp9, Rrs1, Rybp, Scml4, Sdad1, Septin11, Septin5, Setbp1, Sgk1, Sgms2, Sh3pxd2a, Shb, Sik3, Sipa1l2, Slc7a1, Smg5,
Smtn, Smurf1, Snhg16, Spred2, Srm, Srsf4, Stc2, Stk24, Stk40, Tafa5, Tatdn2, Tbc1d1, Tbc1d9, Tbrg4, Tcof1, Tent4a, Tle3, Tnfrsf12a, Tomm40, Traf3, Trim71, Tsr1, Tsr2, Tubb2a, Tubb6,
Txnrd3, U2af1, Uaca, Ube2o, Ubqln4, Ubtd1, Uchl1, Uck2, Unc119b, Upf1, Usp10, Usp36, Vav2, Wdr46, Wwc1, Ythdf2, Ywhag, Zbtb2, Zc3h18, Zfp142, Zmiz1, Zmynd19, Zswim6, Zxda, Zyx

Down-regulated or lower (250):
Kansl1l, Itgb8, Slc12a6, St6gal1, Tmc3, 2700049A03Rik, A430033K04Rik, Itga4, Rcn1, Gpm6a, Nnt, Gm20491, Tmtc2, Klhl24, Txnip, Rbms3, Pcmtd1, Nck1, Pot1a, Mgst1, AI987944, Pik3r3, Zfp943, Ednra, Asah1,
mt-Atp6, Rpgrip1l, Dmd, Zfp937, Cp, Inpp4b, Cpd, Cfap97, Rfx5, Glce, Wrn, Nynrin, Casd1, Zscan26, Adamts12, Tlr3, Manba, Dpy19l4, Lamp2, Elmod2, Serinc5, Tmem129, Ctns, Sspn, Zfp62,
Nsun6, Adamts4, Tmem50a, Ccpg1, Mxra8, Nbeal1, Vps13c, Thnsl1, Nrxn1, Lmo3, Zfp994, Glt8d1, Serinc3, Pcyox1, Odf2l, Tmem260, Lrrn1, Draxin, Rarb, Ppargc1a, Dhrs7, Jup, Mr1, Tmx4, Arsa,
Trp53inp1, Sgcb, Pigc, Pex13, Ccdc141, Dbx2, Maf, 1700066M21Rik, CAAA01180111.1, Ccdc191, Zfp677, Cspp1, Atraid, Dram2, Megf10, 2010315B03Rik, Ikzf2, Rbbp9, Golm2, AW146154, Gramd2b, Mttp, Leprot, Zfp442, Tmem106b,
Agmo, Cc2d2a, Zfp874a, Laptm4a, Npc1, Syn2, Ccdc152, Manea, Tyro3, Gpm6b, Adam9, Erlin2, Fzd9, Gpr37l1, Itga6, Uty, Iars2, Wls, Tmem19, Ildr2, Fbxl20, H2bc21, Zfp758, Fat3, Ptn,
Nat8f4, Dzip3, Cd164, Dnajc10, Klhl23, Glcci1, Tm7sf3, Meis2, Lifr, Zfp945, Fut9, Ccng2, Atp7a, Prkdc, Lamb2, Zfp174, GM9818, Asah2, Fbxl4, Slc71a2, Atp8a1, Cyp2j6, Lrif1, Enpp5, Ptpn4,
Mfsd11, Pcmtd2, Vcan, Ctso, Pigg, Cdc50a, Zfp120, Calcrl, Clhc1, Zfand1, Slc38a9, Hsdl2, Gm45062, Fbh1, Kbtbd3, Zfp36l1, Entpd5, Cdkl5, Zfp455, Pik3ip1, Serinc1, Dnajc16, Fkbp7, Pros1, Cep95,
Slc15a2, Smpdl3a, Adam10, Gcc2, Lgmn, Rnf13, Zfp984, Adamts6, Mfsd1, Mmut, Gm5141, Rbm5, Tlr4, Kcnn2, Selenop, Csrnp3, Aph1b, Dcaf17, Cep97, Gpr19, Tmem176a, Tia1, Sec22a, Ppfibp2, Gm14406,
Lpcat1, Gpcpd1, Snx13, Tcn2, Adam5, Sppl2a, Slc35a5, Slc44a1, Sort1, Eif2s3y, Ufl1, CH25-588N10.2, Tnfrsf21, Sgk3, Tmem209, Sesn1, Gm28330, Pgf, Clec2g, Rnf170, Olfml1, Heatr5b, Lnpep, 3300002I08Rik, Zkscan8,
Tvp23b, Birc2, Cdh20, Rnf103, Ppp1r3c, Egfr, Gm15443, Zfp518a, Slc27a6, Hexb, Abca8b, Adgrv1, Naga, Krcc1, Armcx3, mt-Atp8, Frk, Nrcam, Gm17655, Hexa, Armcx1, Tmem167, Pgpep1, Pam16l, H2bc23
